Organism: Homo sapiens
Source: Harmonizome dataset LINCS L1000 CMAP CRISPR Knockout Consensus Signatures
Set type: gene perturbation
Association: gene-gene associations by differential expression of gene A following perturbation of gene B
Measurement: gene expression by L1000 assay

Increased expression (250):
KLF6, SIRT3, HSPA1A, SYNE3, ACTA1, TTN, THBS4, XIC, DLK1, NAV2, YBX3, PEG10, FGF9, AKR1C2, RCAN1, TGFBR3, PEG3, TUBB2B, ABLIM1, MEG3, CD81, LGMN, HEATR1, TNNC1, AZGP1,
RTN2, BTG1, PLS3, ETS1, GAS1, BIN1, KLF7, PCCA, SCGB2A1, PTN, IGF2BP3, LYN, AGT, VDAC1, NEFM, ACTC1, PBX3, SLC35G2, CRABP1, RIMS3, TCTA, HOMER1, KLHL41, HLA-B, SERPINF1,
LPP, TARBP1, ARMCX2, TUBB2A, CKM, FMO2, SASH1, PROM1, PXDN, GSTP1, VAMP1, AKR1C1, ADGRA3, MYL1, MCM2, NES, CCN2, CYB5R2, MXRA7, SRSF1, CALCA, RUNX1, TNNC2, ADGRL2, SERPINA3,
RBMS1, HLA-F, ALB, USP11, PDE4B, FNDC3B, F3, MYH3, ELP1, TPBG, TMCC1, MKNK2, RUFY3, PCDH9, DST, ADAMTS5, UBE2G2, SMPX, ECPAS, POU2AF1, KIF14, PTPRE, WEE1, PTHLH, ZNF22,
PLEKHJ1, LCK, SLC75A1, SETD5, CDO1, COL16A1, CDV3, S100A11, UBR5, CES1, SLC38A1, USP47, XPO7, ZNF195, ASCL1, GRB14, HMBOX1, CHD7, IL6R, GLG1, RAI14, EXOC5, CAPN6, AUTS2, COL9A3,
INSR, FUS, USP13, CDH2, ACTN2, APOA2, BEX1, STMN2, BSPRY, SRPX2, USP9X, EPS8L2, MICAL1, MYBPC1, SLC35E3, PRDX1, ENO3, SPRY2, DIXDC1, CLPX, TUBB3, MAB21L1, CHEK1, ISG20, AHNAK,
SORBS2, RUNX1T1, NASP, ASS1, GREB1, KBTBD11, MATN2, PTCH1, CDH3, SNHG14, CX3CR1, GNA13, GPATCH8, MYCBP2, ME3, SOX4, FBXW7, MSX1, TMEM131L, DNTT, MLLT10, FAIM, AMMECR1, SPIN1, TRIM22,
ARPC1B, SELENOP, SEPTIN6, CRYAB, BASP1, CSNK1E, KAT6A, CPM, ABAT, PPP2R5E, PHYH, MVP, OGN, GAL, SERPINB2, PSAP, PNN, GABRP, WNK1, SAA4, YIPF5, FRS2, DIO1, ORM1, CXCL12,
SYK, EMC2, PRMT1, MPPED2, CHD9, EGR1, AKIRIN1, KHDRBS3, ARHGAP32, EHD3, SNTB1, WBP4, SLC35D1, BCAT1, FHOD3, PSAT1, ELF5, ABHD17B, SFRP1, VLDLR, RAB3GAP2, ACTB, CAPG, ARGLU1, DCX,
MYL2, NOTCH2NLA, CSRP3, JAK1, MED6, C14orf132, DENND2B, SLC16A2, CD99, KRT15, JMJD1C, SOX2, AKAP8L, SLC1A5, GDPD5, LIG4, ARMCX3, U2AF1, TNNI1, DUSP2, ZWILCH, IPO7, POLR2D, RTN4, OFD1

Decreased expression (246):
PCNA, MAGEA3, SRGN, FGFR3, CPA3, ARNT2, CD40, VCAM1, PRKACB, PRKAR2B, S100A8, CPB1, MICAL2, TPSAB1, QPCT, ADIRF, BIRC2, TCIM, FXYD3, CTSK, ALOX5, RPS4Y1, H1-2, AMIGO2, JCHAIN,
SAMSN1, EVI2A, CLC, S100A9, GSTM3, MGAM, CENPU, CLGN, DEFA4, CDKN2C, ABCC4, DNAJA3, ACP5, AGR2, SPINT2, MMD, CEACAM6, AGTR1, DCK, LGALS2, CLEC4A, RNASE6, OLFM4, TIMM9, TRIB2,
YTHDF1, MKKS, TOB1, RNASE1, PHTF2, GMPR, TMX4, SOX9, GNG11, H2AC8, FEZ2, CASP10, DYNLT1, TM4SF4, FCGR2A, CD36, PMP22, TMEM106C, MCOLN1, REG1A, TIMM8B, NFE2L2, CEACAM8, POMZP3, GALC,
PTGS2, ST6GALNAC2, GSTO1, LYPD1, SLC37A4, S100A2, PLAT, GUCY1A1, GREM1, HLA-DMB, AKR7A2, CRISP3, PLBD1, NNMT, CSTA, H2AC6, CSF2RB, CAPZA2, PANK2, CD48, TSPAN13, HK2, MAGEA12, LTF, HOXB7,
MANSC1, DNAJC12, CD86, FCGR3B, POLE2, ZNF217, CAMP, GRB7, CUTA, CPVL, FCGR2B, FGFR2, NDUFB5, HPGDS, SHB, S100A12, C1QA, H2BC5, PDGFC, SNX10, PBLD, WTAP, SNRPG, LPAR6, SPR,
GALNT3, ADI1, ITPRID2, CCNE2, CYBRD1, CLEC10A, PLA2G4A, NXN, SLC44A4, IL18, LYZ, HBD, LXN, RAB32, IDH3B, IFI6, P4HTM, RIN2, F5, AKR1C3, GALNT12, SKIC8, NTS, S100P, GIMAP6,
MAST4, NUSAP1, FOXF1, SSX2IP, KLF5, SAP30, DPM3, TSPAN4, NME4, MYRF, QKI, NRGN, APOLD1, COXFA4, TDP2, FAM162A, NIF3L1, COX7A2, RGS10, NDUFB1, CMC2, FKBP4, RPA3, SH3BGRL, COX7B,
CRIP2, ANXA4, H2BC12, NMU, RHOT1, SLC6A8, HPCAL1, OSTM1, ST18, CCL11, CXCL11, CHN1, NDUFB6, CD300A, PRIM1, DMBT1, S100A4, AADAC, GALNT1, MAT2B, PLS1, COPS3, TNFAIP2, DPYD, TMEM14B,
H2BC9, MS4A6A, SNX5, SNX3, CDKN2A, TMEM106B, ALG5, TMEM165, BPI, PPT1, LSM4, TPD52, GTF2H5, NDUFB2, NQO2, SLC38A2, CHN2, NDUFA1, CRNKL1, SURF1, TCN1, LAMA5, SORT1, PLN, RAB22A,
PSMF1, MAP7, CYREN, GINS1, SMPDL3A, HCRT, IFI44, FPR1, ATP6V1F, BLVRB, ABHD10, PFDN5, ATF1, CXCL10, MRPS33, BCL7B, DCTN3, GNA11, CETN2, ANXA3, GET1

Gene list: EPHA6
EPH receptor A6.  (NCBI Entrez Gene Database, 285220)
Link: https://ncbi.nlm.nih.gov/gene/285220
